Organism: Homo sapiens
Source: Harmonizome dataset DeepCoverMOA Drug Mechanisms of Action
Set type: drug perturbation
Association: gene-small molecule associations by differential expression of gene following small molecule perturbation
Measurement: protein expression by mass spectrometry

High expression (100):
- F13A1 (coagulation factor XIII A chain)
- TNFRSF1A (TNF receptor superfamily member 1A)
- DENND4B (DENN domain containing 4B)
- FN1 (fibronectin 1)
- DHRS2 (dehydrogenase/reductase 2)
- CREBZF (CREB/ATF bZIP transcription factor)
- VMA12 (vacuolar ATPase assembly factor VMA12)
- GALNT14 (polypeptide N-acetylgalactosaminyltransferase 14)
- HLA-F (major histocompatibility complex, class I, F)
- ZNF142 (zinc finger protein 142)
- F5 (coagulation factor V)
- NAV3 (neuron navigator 3)
- ARSD (arylsulfatase D)
- VIM (vimentin)
- FAM135B (family with sequence similarity 135 member B)
- RANBP6 (RAN binding protein 6)
- RNF19A (ring finger protein 19A, RBR E3 ubiquitin protein ligase)
- CLTA (clathrin light chain A)
- STC2 (stanniocalcin 2)
- TRHDE (thyrotropin releasing hormone degrading enzyme)
- NAGS (N-acetylglutamate synthase)
- BLOC1S4 (biogenesis of lysosomal organelles complex 1 subunit 4)
- ODC1 (ornithine decarboxylase 1)
- CNEP1R1 (CTD nuclear envelope phosphatase 1 regulatory subunit 1)
- FBXO44 (F-box protein 44)
- SCNM1 (sodium channel modifier 1)
- SPHK2 (sphingosine kinase 2)
- CLK1 (CDC like kinase 1)
- E4F1 (E4F transcription factor 1)
- REXO1 (RNA exonuclease 1 homolog)
- SERPINC1 (serpin family C member 1)
- UBE2L6 (ubiquitin conjugating enzyme E2 L6)
- MYCBP (MYC binding protein)
- TMEM185B (transmembrane protein 185B)
- ZNF354A (zinc finger protein 354A)
- CDC37 (cell division cycle 37, HSP90 cochaperone)
- SAXO6 (stabilizer of axonemal microtubules 6)
- TUSC2 (tumor suppressor 2, mitochondrial calcium regulator)
- NT5E (5'-nucleotidase ecto)
- PTK2B (protein tyrosine kinase 2 beta)
- MATR3 (matrin 3)
- CHAC2 (ChaC glutathione specific gamma-glutamylcyclotransferase 2)
- MKRN1 (makorin ring finger protein 1)
- TMEM248 (transmembrane protein 248)
- PLAUR (plasminogen activator, urokinase receptor)
- LEPROTL1 (leptin receptor overlapping transcript like 1)
- ZNF721 (zinc finger protein 721)
- SERPINB8 (serpin family B member 8)
- PDCD2L (programmed cell death 2 like)
- CASP4 (caspase 4)
- LTBP3 (latent transforming growth factor beta binding protein 3)
- POLE4 (DNA polymerase epsilon 4, accessory subunit)
- STK36 (serine/threonine kinase 36)
- GID8 (GID complex subunit 8 homolog)
- TUBA4A (tubulin alpha 4a)
- TRIML2 (tripartite motif family like 2)
- METTL26 (methyltransferase like 26)
- F3 (coagulation factor III, tissue factor)
- FAM241A (family with sequence similarity 241 member A)
- KMT5C (lysine methyltransferase 5C)
- MTFR1L (mitochondrial fission regulator 1 like)
- PLD6 (phospholipase D family member 6)
- FKBPL (FKBP prolyl isomerase like)
- ARHGEF4 (Rho guanine nucleotide exchange factor 4)
- COX18 (cytochrome c oxidase assembly factor COX18)
- TFR2 (transferrin receptor 2)
- CENATAC (centrosomal AT-AC splicing factor)
- SNRPF (small nuclear ribonucleoprotein polypeptide F)
- SP110 (SP110 nuclear body protein)
- CSNK1G2 (casein kinase 1 gamma 2)
- C18orf32 (chromosome 18 open reading frame 32)
- ARHGAP45 (Rho GTPase activating protein 45)
- PABIR2 (PABIR family member 2)
- IVNS1ABP (influenza virus NS1A binding protein)
- SESN2 (sestrin 2)
- ZNF384 (zinc finger protein 384)
- LRRC58 (leucine rich repeat containing 58)
- CRABP2 (cellular retinoic acid binding protein 2)
- WSB2 (WD repeat and SOCS box containing 2)
- RPL10 (ribosomal protein L10)
- BAG1 (BAG cochaperone 1)
- PSMG4 (proteasome assembly chaperone 4)
- PVR (PVR cell adhesion molecule)
- HPCAL4 (hippocalcin like 4)
- GLRX (glutaredoxin)
- MDP1 (magnesium dependent phosphatase 1)
- CLPP (caseinolytic mitochondrial matrix peptidase proteolytic subunit)
- OIP5 (Opa interacting protein 5)
- FDX1 (ferredoxin 1)
- ZNF557 (zinc finger protein 557)
- TP53I3 (tumor protein p53 inducible protein 3)
- RBM4 (RNA binding motif protein 4)
- GRPEL1 (GrpE like 1, mitochondrial)
- LUC7L3 (LUC7 like 3 pre-mRNA splicing factor)
- RMI2 (RecQ mediated genome instability 2)
- EPM2AIP1 (EPM2A interacting protein 1)
- KCNK1 (potassium two pore domain channel subfamily K member 1)
- MSL3B (MSL complex subunit 3B)
- ACBD6 (acyl-CoA binding domain containing 6)
- CAPZB (capping actin protein of muscle Z-line subunit beta)

Low expression (100):
- AZGP1 (alpha-2-glycoprotein 1, zinc-binding)
- ATP7B (ATPase copper transporting beta)
- TTLL4 (tubulin tyrosine ligase like 4)
- LRP10 (LDL receptor related protein 10)
- ZNF525 (zinc finger protein 525)
- STK17A (serine/threonine kinase 17a)
- PRSS23 (serine protease 23)
- RNF185 (ring finger protein 185)
- KLHL24 (kelch like family member 24)
- ENO1 (enolase 1)
- PMF1 (polyamine modulated factor 1)
- MIGA2 (mitoguardin 2)
- JRKL (JRK like)
- ADCY10 (adenylate cyclase 10)
- ZNF362 (zinc finger protein 362)
- CENPH (centromere protein H)
- DMD (dystrophin)
- HSCB (HscB mitochondrial iron-sulfur cluster cochaperone)
- ERN1 (endoplasmic reticulum to nucleus signaling 1)
- MT1F (metallothionein 1F)
- G2E3 (G2/M-phase specific E3 ubiquitin protein ligase)
- VWA5B2 (von Willebrand factor A domain containing 5B2)
- TMTC2 (transmembrane O-mannosyltransferase targeting cadherins 2)
- NCOA6 (nuclear receptor coactivator 6)
- ATP9B (ATPase phospholipid transporting 9B)
- UPF3A (UPF3A regulator of nonsense mediated mRNA decay)
- MARCHF7 (membrane associated ring-CH-type finger 7)
- HIF1A (hypoxia inducible factor 1 subunit alpha)
- ALKBH6 (alkB homolog 6, nucleotide demethylase)
- PLEC (plectin)
- TCTN2 (tectonic family member 2)
- HIVEP1 (HIVEP zinc finger 1)
- ENTPD2 (ectonucleoside triphosphate diphosphohydrolase 2)
- DNM1L (dynamin 1L)
- MAN2C1 (mannosidase alpha class 2C member 1)
- ZNF669 (zinc finger protein 669)
- RASAL1 (RAS protein activator like 1)
- SPATA2 (spermatogenesis associated 2)
- HDAC4 (histone deacetylase 4)
- EEIG2 (EEIG family member 2)
- PTGES (prostaglandin E synthase)
- ABHD18 (abhydrolase domain containing 18)
- BOK (BCL2 family apoptosis regulator BOK)
- TLE1 (TLE family member 1, transcriptional corepressor)
- STRIP2 (striatin interacting protein 2)
- TRAIP (TRAF interacting protein)
- MADD (MAP kinase activating death domain)
- MRNIP (MRN complex interacting protein)
- FOXRED2 (FAD dependent oxidoreductase domain containing 2)
- ZNF280D (zinc finger protein 280D)
- SP6 (Sp6 transcription factor)
- RNF130 (ring finger protein 130)
- NPNT (nephronectin)
- IGFBP5 (insulin like growth factor binding protein 5)
- ACTMAP (actin maturation protease)
- RAB37 (RAB37, member RAS oncogene family)
- GREB1 (growth regulating estrogen receptor binding 1)
- RNF141 (ring finger protein 141)
- FHIP1A (FHF complex subunit HOOK interacting protein 1A)
- CDK10 (cyclin dependent kinase 10)
- LARP6 (La ribonucleoprotein 6, translational regulator)
- SHROOM1 (shroom family member 1)
- CCNF (cyclin F)
- TFCP2L1 (transcription factor CP2 like 1)
- HPS4 (HPS4 biogenesis of lysosomal organelles complex 3 subunit 2)
- TBC1D30 (TBC1 domain family member 30)
- LRP5 (LDL receptor related protein 5)
- VPS54 (VPS54 subunit of GARP complex)
- FBXL8 (F-box and leucine rich repeat protein 8)
- ANXA6 (annexin A6)
- PITPNC1 (phosphatidylinositol transfer protein cytoplasmic 1)
- MT2A (metallothionein 2A)
- H1-2 (H1.2 linker histone, cluster member)
- ANK3 (ankyrin 3)
- IL13RA1 (interleukin 13 receptor subunit alpha 1)
- SUCO (SUN domain containing ossification factor)
- COX11 (cytochrome c oxidase copper chaperone COX11)
- FAAH (fatty acid amide hydrolase)
- PIMREG (PICALM interacting mitotic regulator)
- FANCA (FA complementation group A)
- MGAT4B (alpha-1,3-mannosyl-glycoprotein 4-beta-N-acetylglucosaminyltransferase B)
- PSRC1 (proline and serine rich coiled-coil 1)
- EEF2K (eukaryotic elongation factor 2 kinase)
- TTC39B (tetratricopeptide repeat domain 39B)
- PIGX (phosphatidylinositol glycan anchor biosynthesis class X)
- SOX4 (SRY-box transcription factor 4)
- BMP4 (bone morphogenetic protein 4)
- KLK6 (kallikrein related peptidase 6)
- PLEKHA6 (pleckstrin homology domain containing A6)
- SLC2A4RG (SLC2A4 regulator)
- HSPG2 (heparan sulfate proteoglycan 2)
- SLC38A7 (solute carrier family 38 member 7)
- SEMA4D (semaphorin 4D)
- ALG14 (ALG14 UDP-N-acetylglucosaminyltransferase subunit)
- ANKRD44 (ankyrin repeat domain 44)
- KIAA1210 (KIAA1210)
- ASXL2 (ASXL transcriptional regulator 2)
- LMF1 (lipase maturation factor 1)
- ELMO1 (engulfment and cell motility 1)
- FCSK (fucose kinase)

Gene list: Levosimendan
Link: https://pubchem.ncbi.nlm.nih.gov/compound/3033825
